ABC-294640
Homo sapiens, Enrichr library LINCS L1000 Chem Pert Consensus Sigs

Set type: genes differentially expressed after treatment with a drug or compound
Resource: https://maayanlab.cloud/sigcom-lincs/#/Download

Up-regulated or higher (245):
ABHD3, ACKR3, ACSL1, ACTC1, ADAM28, ADAMDEC1, ADAMTS1, ADAMTS5, ADAT1, ADGRL3, AHNAK, AIM2, AKR1B10, ALDH3A2, ALG6, ALOX15B, ANGPT1, APOD, ARPC1A, ARPP19, ASPH, ATF3, ATP6V0E2, ATP6V1B2, BAALC,
BABAM1, BAG2, BECN1, BLVRB, BMP2, C1QA, C1QB, CA12, CADM1, CALML3, CALML5, CASD1, CBX6, CBX7, CCN3, CCNB1, CD14, CD163, CD209, CD36, CDC20, CDKN2A, CENPU, CHI3L1, CHRDL1,
CKB, CLCA4, CLDND1, CNPY3, COL6A3, COLEC12, COPS7A, CRK, CRYAB, CSRP1, CSRP2, CX3CR1, CXCL10, CYB5A, CYTH4, DCT, DDX3Y, DEFB1, DENND4B, DES, DLC1, DNAJA3, DUSP5, EIF1AY, EML3,
EMP1, EMP2, ENO2, ENSA, EPHA3, F13A1, FBLN1, FCGBP, FCGR2A, FEN1, FHL1, FIS1, FMOD, FSD1, GBP1, GCLM, GEM, GIMAP4, GLUL, GNAL, GNB2, GNG10, GPC3, GPER1, GPX3,
GRIA2, GSTT1, HBB, HMG20B, HMGB2, HMGCS2, HOPX, HOXB2, HPGD, HSPA2, HSPB8, IDH3A, IL1RN, IL7R, IMPA2, INPP5A, KCNJ2, KDM5D, KLK13, KRT1, KRT10, KRT14, KRT15, KRT16, KRT6A,
KRT6B, L1CAM, LGALS8, LITAF, LMNA, LPAR1, LPAR6, LY6D, MAGEA1, MAGEA3, MAGEA6, MAGEH1, MAP7, MCM2, MCM3, MEOX2, MFAP5, MKNK1, MS4A4A, MS4A6A, MTA1, MYC, NAMPT, NDRG1, NDRG4,
NEK7, NES, NMT2, NNAT, NR3C1, NTRK2, OLFML2A, P2RY14, PALLD, PCLAF, PCP4, PEG10, PERP, PFN2, PHLDA2, PI3, PITX1, PLA2G2A, PLAC8, PLCL2, PLP1, PLTP, PMP22, PRSS23, PRUNE1,
PTN, PTP4A3, PTTG1, RAB7A, RAD23B, RCAN2, RETREG1, RGS2, RPS6KA1, RRM2, S100A2, S100A7, S100A9, S100B, SCG2, SCGN, SELENOP, SEMA3C, SERPINB2, SERPINB3, SERPINB4, SETBP1, SF3B4, SFN, SHOX2,
SLC11A2, SLC25A11, SLC26A2, SLC39A1, SLCO2B1, SLCO4A1, SNCAIP, SOCS1, SOD2, SORBS1, SPINK1, SPRR1A, SPRR1B, SPRR2B, SRSF1, SSX1, STAB1, STMN2, STUB1, SYNM, TACC2, TBL1X, TGM2, TIMP3, TLR4,
TMEM100, TMEM14A, TMEM14B, TMEM176B, TMEM45A, TNC, TNFSF10, TRIM29, TRIP13, TSKU, TUBB6, TWIST1, TYW2, UBL3, UBQLN2, UGT2B17, VPS72, VSIG4, ZEB2, ZIC1

Down-regulated or lower (241):
A1CF, ABCC3, ACAA1, ACP1, ACTA2, ADCY1, ADD3, ADO, ADRA2C, AGL, AGTR1, AHCY, AK4, ALCAM, ALDH5A1, ALDOB, ANKRD6, ANPEP, ANXA3, APOC1, AREG, ARMCX2, ASPN, ATF5, ATP6V1G1,
AZU1, BASP1, BGN, BHLHE41, BIK, CAMP, CBFB, CCK, CCT8, CDH1, CEACAM1, CEACAM6, CEACAM8, CEBPA, CFB, CHAC1, CHD1, CHSY1, CIRBP, CLC, CLEC11A, CNIH1, COL10A1, COL11A1, COL18A1,
COLEC11, COMP, COQ8A, CPB1, CPT1A, CRISP3, CSGALNACT2, CST7, CXCL8, CYP4A11, DDIT4, DEFA4, DEPTOR, DGKZ, DIAPH2, DLK1, DPEP1, DSG2, DTX4, DYSF, ECM2, EIF3A, EIF4A2, ELANE, ELF3,
ELF5, ELOVL2, ENC1, EPCAM, EREG, EZR, F2RL1, FAM111A, FAP, FBP1, FGFR3, FMO1, FNBP1L, FNDC3B, FOS, FXR1, FXYD2, FXYD5, FYN, GALC, GALNT3, GDF3, GNAQ, GOLGA8A, GOLGA8H,
GPI, GPRC5A, GPX4, GPX7, GRB14, GREB1, GREM1, GSTA1, HECA, HEPH, HERPUD1, HIC2, HNMT, HNRNPA1, HSPD1, IFI27, IFI6, IFIT1, IGF2BP2, INSR, ISYNA1, JARID2, KCNJ16, KLHDC2, KRT81,
KYAT3, LAMC2, LANCL2, LDB2, LDHB, LGALS3, LGALS3BP, LGR4, LIN28A, LMO2, LRRC15, LTBP2, LXN, MALL, MAP4K4, MAST4, MDK, MGAM, MICAL2, MMP10, MMP11, MPO, MTHFD2, MXRA7, MYB,
MYH10, MYO1B, MZT2A, NANOG, NFIB, NID2, NMI, NPTXR, NPY1R, NR4A2, NRGN, NT5E, OLFM4, OXA1L, PAH, PAK1, PBLD, PBX1, PCK2, PDCD4, PDZD8, PEG3, PHLDA1, PIP5K1B, PLAAT3,
PLAT, POLR2I, POU5F1B, PPM1H, PPP1R16B, PRG2, PROM1, PRPF40A, PRSS21, PRTN3, PSAT1, PTTG1IP, RAB15, RAP1B, RBP1, RFNG, RHOBTB1, RNASE2, RNASE3, RNF167, RPS26, RREB1, S100P, SCUBE2, SEC11A,
SERPINA3, SERPINA5, SFRP4, SH3YL1, SHB, SLC12A2, SLC17A3, SLC17A7, SLC20A1, SLC3A1, SLC5A6, SLC6A14, SLC6A15, SLC75A1, SMC1A, SNRPD3, SORL1, SPINT2, SRGN, SRSF6, STAR, STAU1, STC1, STX1A, STXBP2,
TACSTD2, TFPI2, THBS1, TIE1, TNFAIP6, TSPYL5, TST, UBAP2, UBE2E3, USP22, VNN1, XPNPEP1, YME1L1, YPEL5, ZNF165, ZNF423
